Organism: Homo sapiens
Source: BioGRID ORCS
Library: Human CRISPR Library v.1.1 (CRISPRn, knockout, Cas9)
Format: Pool, negative selection
Genes scored: 17995
Analysis: BAGEL
Hit criterion: Score.1 (Bayes Factor) > 0.0
Study: Behan FM (2019), PMID 30971826

Hits (1345):
RPL26, POLR2K, PRAMEF6, RPL30, LCE1E, EIF1AX, RPL17, NAA50, RPL36, ATP5F1D, THOC2, DDX56, COPB2, TRAPPC1, RPL21, NEDD8, RPL27A, SRSF3, RPS3, HINFP, AURKB, RPL11, GTPBP4, HNRNPK, MFAP1,
LARS1, YPEL5, RPS19, RPL13, CIAO3, RPL31, ATP6V1A, POLR2C, CCT3, VCP, RPS12, BANF1, PHB2, PSMB6, NSF, LSM2, CTDP1, PSMB3, CSE1L, RPS7, UBA52, BIRC5, PFDN6, NPLOC4, YARS1,
SF3B5, SPC25, DTL, SF3B1, IARS1, RPAP1, SF3B6, ATP2A2, XAB2, UBL5, TBC1D3F, SRP54, SPC24, SNRPG, SNRPF, SNRPE, SNRPD3, SNRPD1, SNRPA1, SF3B3, SARS1, RPS4X, RPS28, RPS23, RPS20,
RPS15A, RPS15, RPS14, RPL5, RPL37A, RPL34, RPL32, RPL3, RPL19, RPL18A, RPL15, RPA3, RGPD6, RAN, PSMC2, PSMA6, PRELID1, POLR2B, POLR2A, PLK1, PHF5A, PHB1, NPIPA5, SNU13, KIF11,
HSPA9, H2BC7, FAM86B1, EFTUD2, DHDDS, CKAP5, CDC27, BCL2L2-PABPN1, GRB2, RPS18, PRELID3B, RPS21, PSMD11, PRPF38A, RUVBL2, LONP1, SMU1, PSMC3, DHX8, NSL1, POLD1, POLR3B, ATP5F1A, WDR33, MAD2L1,
RANGAP1, RPS8, PSMD12, CDK1, RTF2, ESPL1, TRAPPC3, TCP1, TPX2, ORC6, CDT1, PCNA, PSMD6, EGFR, DNM2, POLR2F, PPIL2, LSM3, RBM17, PSMD3, FAU, GSPT1, SMC4, YJU2, CARS1,
SF3A3, RPL23, GTF2E2, PAFAH1B1, EIF4A3, DYNC1I2, LSM5, TIMM13, ABCE1, RPS11, CDC123, PKMYT1, CCND1, CRKL, ATP5PO, IGBP1, KIN, GPN2, RPL8, WDR26, TUBB, HSPA8, AQR, PUF60, MCL1,
PPP2CA, MRPS21, DYNLRB1, BCL2L1, SF1, FBXO7, ABCB7, RPL12, ANAPC10, UBTF, SRSF2, DARS1, PRPF40A, TOP2A, PAM16, LUC7L3, ERH, LSM7, CCT8, NUTF2, TUBGCP4, PMPCB, PSMA1, EIF3B, NCBP2,
SRSF7, WDR43, RPL7, RBM14, SS18L2, CCNK, RRM1, SRSF1, USP39, RBMX, PSMD13, HEATR1, PSMB4, ALG2, CENPM, INTS11, INTS9, TRAPPC8, PSMC4, MCM7, H2BC3, MYC, PSMB5, ARL2, ACTR10,
CDC23, SRP19, RAC1, SUPT16H, CSNK1A1, UPF2, CLSPN, PRPF31, NARS1, CDC16, PLGLB2, NUBP1, EIF2B2, PSMA3, KIF23, PHAX, CPSF3, EIF2B4, PPIAL4G, RPS5, SEH1L, SART1, UBE2I, TUBB4B, MAT2A,
YBX1, POLR2L, ECD, CRNKL1, PSMB7, ATP6V0C, VPS28, SKP1, RPA1, CHMP2A, ELOB, COPB1, CDC7, EIF2B5, LSM4, NIFK, RRN3, SF3B2, PRIM1, CDC45, PLK4, RBX1, COPS2, NOP58, COPS6,
AARS1, UTP15, NRDE2, SNAP23, PSMA2, MCM3AP, SEC13, RPS16, CCT2, TSR2, RPLP1, CWC22, HNRNPL, WEE1, CHEK1, SCAP, PRPF3, RSL24D1, RGPD2, VPS25, PGAM4, EIF2S3, PSMD14, EIF3A, POLR1F,
ATP5F1B, ISCU, PSMB1, RPS9, SNW1, RPS29, ZNHIT2, TUBG1, EIF2B3, TUT1, RBM22, TSG101, EIF3I, DNAJC9, POLR3A, EEF2, PSMA7, KPNB1, SART3, DHX15, TXNL4A, PTPN11, ANKLE2, COPA, NOL6,
SAP30BP, PSMD2, ELL, PSMC6, UBR4, POLR2H, SNRPB, RACGAP1, NSA2, RPA2, SNRPD2, RPL14, PSMA5, SPDL1, SF3A2, MDN1, H2AC17, SDE2, RHEB, RAD51C, RAD17, GRPEL1, CLP1, ATP6V1B2, RRM2,
SNRNP35, DYNC1H1, RPSA, MCM2, TNPO3, OPA1, FBXO5, DDX21, NDE1, POLE, LYRM4, PCYT1A, ATR, DHX9, CDC20, CCT7, VIRMA, GPKOW, H2BC4, SNRNP200, IPO11, VARS1, WDR75, USP5, EIF3D,
PRPF4, PPP1R11, RPL10A, USP37, TICRR, RPS13, NCBP1, CDK11A, INTS2, TRAPPC11, ALG1, POLR2G, BUB1B, RPL35, EIF4E, RPL23A, NUDT21, MED14, NUS1, ATP6V1H, PRPF19, NAPA, H2BC15, ATP6V0D1, RBM25,
TFIP11, GTF2B, H2BC9, DHX16, RFC5, TPR, TRAPPC2, POLE2, BRF2, AAMP, RPL4, DHX37, PTPN23, RPS2, ATP6V1G1, EDF1, DDX47, HAUS7, MEPCE, CENPK, RPS24, SPOUT1, RRP7A, EEF1A1, RPL18,
EIF1, GARS1, ELOC, BUB3, NUP133, GINS1, UPF1, CDC5L, TUBA1C, H2AC14, YAP1, PWP2, PSMD1, TONSL, RIOK2, DDB1, ATP6V1E1, HAUS1, SYS1, PMF1-BGLAP, POLA2, PRPF8, PCBP2, ATP6V1D, HNRNPU,
COPZ1, ALG1L1P, RPL27, URI1, AFG3L2, U2AF2, KRTAP5-6, SF3A1, ZNF830, ALYREF, SUPT6H, NUP205, HAUS6, EIF3CL, COPG1, UFD1, DDX18, THOC5, ACTR2, ARIH1, COPE, POLR2E, MED6, BMS1, RPL13A,
NEDD1, SLU7, DUT, STX5, CHAF1A, XRCC6, THOC7, PMF1, PFDN2, MED4, CENPN, WDR74, RRAGA, DDX39B, TIMELESS, DDX3X, TUBGCP2, DNAJA3, RFC4, ANAPC1, CACTIN, RPP38, U2AF1, EPRS1, CDC73,
ACTB, TIMM23, RPS27A, DCTN5, ALDOA, RPLP0, PDCD7, WARS1, MCM10, GPN1, DDX20, MZT1, COPS8, INTS4, SRRT, TIMM44, GPS1, ALG11, ATP5F1C, CDK9, EIF3F, RABL2A, RNF113A, SMARCA2, PPP1R2,
TOPBP1, SKA1, ATP5PB, RHOQ, MED31, CHAF1B, RPS6, VPS18, RACK1, LCE1F, PSMB2, POP5, TBCD, PLRG1, SF3B4, POLR2D, CDC42, NUP160, PISD, GBF1, POLR3F, NCAPH2, CDK6, RPL35A, PPAN,
RPL22, RPF1, NOP56, RPL36A, KAT8, NUP85, 729574, UBA1, MAX, BUD23, KCMF1, DIMT1, UXT, SMG6, ATP5MG, RPL28, MTBP, MED28, KARS1, PRPF18, EIF2S1, SLC35B1, KRTAP9-4, CTCF, DNAJC17,
RPL6, TRAPPC5, SMG1, FAM32A, NAA38, ATP6V1C1, SNRNP27, WDR70, AHCTF1, DHFR2, DDX11, RIC1, NCAPG2, PSMA4, ARFRP1, VHL, SMG7, SBDS, HAUS4, NCAPD3, RBMXL1, GTF2IRD2B, WDR1, GINS4, SACM1L,
RPLP2, TRIAP1, LAS1L, COPS5, MTREX, NUP155, RTF1, POLR3E, GNL3, SNRPB2, CCNB1, SDAD1, ZNG1C, TUBGCP5, ETF1, HMGA1, PES1, GPN3, CPSF2, TUBGCP3, ARPC4, UTP6, H3C13, INTS7, DDX41,
CNOT3, NUF2, CDC6, RPL7A, CDC26, GNL2, DDX46, MAGOH, MED22, HSPE1, DAD1, BRF1, PRPF6, GINS2, CENPW, NOP16, HCFC1, YKT6, DDX54, YME1L1, MCM6, UBAP1, NKAP, PCBP1, ANAPC4,
LAMTOR3, LGALS9C, TUBGCP6, UBB, PCF11, RAB7A, SGO1, BUD31, RFC2, SHC1, SRPRA, H2BC13, BIRC6, MAEA, PPIL1, TBL3, SKA2, PIK3CA, ZNF486, SMC1A, SNAPC4, TANGO6, RNGTT, ATP6AP2, PRPF38B,
RPF2, ANAPC2, RPL38, FCF1, U2SURP, POLR2I, FARSB, SNRNP70, HARS1, TRMT112, PPP1R8, IARS2, RCL1, EIF2S2, KRTAP4-2, GABPA, CLNS1A, INCENP, CCT5, DHFR, POLD3, EIF3G, PKN2, RRP9, INTS3,
THOC3, ATP5PF, SLC39A7, VCX2, NMD3, PPP1R7, ARPP19, RABGGTB, NRF1, MPHOSPH10, SKA3, SYVN1, FOSL1, ATP6V1F, RRP12, HNRNPC, CFAP298, BTBD7, TTC1, NRBP1, ORC1, RAMAC, RAD21, UBA6, EIF3C,
NCAPH, DDX10, UTP25, HPCAL1, FARSA, BRIX1, RSL1D1, MED9, TRIM49D1, FXN, CENPC, DCTN4, WDHD1, TYRO3, SINHCAF, ISY1, SAP18, PNO1, PSMC1, MRPS10, NBPF4, ESS2, KIF18A, RNF20, RNPC3,
NUP214, RCC1, GOSR2, H2AJ, TMEM183A, SMARCB1, SAMD4B, TRRAP, USP10, NIP7, NVL, IGLON5, LTV1, TUBA1B, KRTAP4-11, USPL1, HAUS3, POP7, LCE1A, BYSL, SRP9, CHMP6, EIF1AD, DNLZ, PMPCA,
H2BC8, EIF4A1, TM2D2, SRP14, SUPV3L1, PPP1CB, AKIRIN2, NCAPG, RBBP5, SBNO1, ANAPC5, UGT1A7, PPP1R15B, IFITM3, SMC2, EIF6, ASCC3, MED30, CCT6A, NFYC, RABGGTA, ATP5PD, ZNF705D, LCE1C, MED11,
PNN, NOL7, MIS12, RBBP8, TGIF1, RFC3, QARS1, COPS4, TERF1, TUBG2, PDCD11, ARF4, CEP192, DDX23, ZNG1A, ERCC3, PABPN1, DCTN6, AP3S1, NFE2L3, DBR1, NFS1, SENP6, TAF1, BCLAF1,
UTP20, RBBP6, STXBP3, NDUFC2-KCTD14, DDOST, SRP68, KRTAP5-10, DDX6, ZPR1, ZNF207, EFL1, HAUS5, CHTOP, PFDN1, KRT8, MCM5, PRC1, MCM3, UPK3BL1, POP1, NDC80, PPP1R10, UBE2H, HMGCR, PITRM1,
PDCL2, USP36, CHMP7, EXOSC3, RBM8A, NOL11, NXF1, DTYMK, ACTR1A, DHX36, BAK1, EIF5, IPO13, COX17, MRPL36, KRTAP4-8, PPWD1, LGALS9, AGAP6, PFDN5, ARCN1, HSPA5, RPP14, LSM6, HAUS2,
ZMAT2, PNMA6A, STX4, SCAF1, RFC1, CD86, CENPL, FCGR1BP, DCTN3, CELSR2, RRP1, ATP6V0B, RAB6A, PREB, DPF2, FDX2, PSMD7, KIF4A, NDUFAB1, THOC1, SNAPIN, ZNF492, OTOP1, ANAPC11, DNAJC11,
BRD4, RASA4, SFPQ, HUWE1, ABT1, GNA13, SRP72, USP8, CDK7, FOXM1, SCFD1, UQCR11, VPS13D, SSRP1, PTP4A1, H2BC11, NPAT, NOP14, CRLS1, POLR1C, TOP1, MTMR4, SRBD1, HCRTR2, ABCF1,
FAM91A1, DNAJC8, AURKA, CTDNEP1, DYNLL1, GTF2E1, ZNF335, NOL10, CYFIP1, VOPP1, RNPS1, GNL3L, MIX23, RNMT, WDR46, THAP1, AK6, FSAF1, YAE1, EGR2, CRCP, GTF2A1, BANP, TMA16, AP1S2,
SLC25A38, XPO1, DUXA, GOLGA6A, CCT4, BPTF, LRPPRC, SUPT5H, GTF2A2, H2AC16, RIOK1, HEPN1, STIL, WDR36, CEP290, SKAP2, NDFIP2, UBE2D4, RPL24, OXA1L, AKR1B15, RPL39L, TAFAZZIN, NUP98, MRPS14,
NOM1, TRMT10C, PCNP, SHOC2, SPDYE1, LCE2D, NFE2L2, BDP1, DRD5, GAK, DONSON, SAMM50, ZC3H13, MCM4, POLR1H, ISCA1, SLC25A5, TFDP1, SETD1A, LRRC37A3, RBMX2, DBF4, POLR1B, DSN1, USP7,
ANKRD34B, GPR61, PDPK1, RBM42, ACTR3, MTAP, ARPC3, SSU72, SUGP1, TYMS, FRG2C, TARS1, FECH, COL24A1, CDC37, PYROXD1, RBM39, PYURF, MRPL35, SLBP, OVGP1, DHX38, SEC61G, TAAR1, VBP1,
ELAC2, CD3D, SMARCE1, TXNL4B, AK4, PAK1IP1, PRAMEF5, RAB1B, SOD1, HAUS8, POLA1, GEMIN5, CDC25B, CAMSAP3, IFIT5, IL12A, PWP1, HAP1, TAF12, MT1E, CNOT7, TIPIN, KRTAP5-1, HMGCLL1, ADH5,
MBTPS2, JUNB, PSMF1, NUP153, PRR13, CENPE, LMNB1, TNPO1, RRAGC, TTC27, MFN2, CNOT9, VPS16, SMG5, MTOR, RNF212B, SRCAP, DKC1, HNRNPA1, ISG20L2, CHERP, ELP2, EIF1AY, RPTOR, DEXI,
CUL3, GAB1, NBPF6, H2AC6, GTF2IRD2, CSNK2B, SGF29, APBA1, DMRTC1, EMC7, NAT10, SMNDC1, PPIL4, RTEL1, MMS22L, ALG14, CENPF, LCE3D, ATRIP, CHMP4B, RBM33, HSP90B1, NOL8, IMMT, MGAT5B,
PQBP1, SLC39A10, KLRC2, WBP11, SCYL1, SUDS3, ARHGEF7, IL6R, MTFMT, PGAM1, KCNJ9, FSTL5, GGTLC2, NUP107, MYL12A, EXTL3, SEM1, INO80, ARPC1A, NMT1, ALDH9A1, PRKACG, CCNA2, AK2, MOS,
UROD, ELAPOR1, ADGRG4, EXOSC7, NOC2L, SUCLA2, SFTA2, RAP1B, NAA25, XPOT, NOTCH2NLA, PIK3C3, FKBP1A, H2BC6, KANSL2, ISLR2, PAPPA, SACK1D, EP400, ELP3, NBAS, ZBTB35, PDSS1, SCARF1, WTAP,
DCTN2, WNK1, IL6ST, ASPM, GTF2H5, CIMIP1, NCF1, UBE2L3, HMGB3, SMC3, HMGCS1, CIMAP3, BORA, LIN9, LAMTOR2, POM121C, DDX24, ARGLU1, HGS, NECTIN4, DDX49, ZNF730, UBE2V1, CPAMD8, MRPL24,
ZNF593, AVPR1A, RPAP3, H3C11, TBCC, SSB, NACA, MAGEA2, SEC61A1, DNAJA1, COXFA4, BTBD8, NCOA4, AATF, EIF4G1, AFG2B, H2AB1, IK, TRAPPC4, ZNRD2, PEAR1, MIXL1, MED27, YJU2B, KGD4,
TOP3A, TRIM49, AP3B1, KRR1, HOXA9, EIF2B1, B3GNT2, ARMC10, PA2G4, FCGR1A, RRS1, HNRNPA1L2, LGI1, NDUFB9, DRC1, ABHD17A, AOAH, HMMR, RRP36, LSG1, SCGB1C1, CDCA5, BTF3, RPL7L1, MRPL37,
ERCC6-PGBD3, PRAMEF2, GNG11, CASTOR3P, WDR7, DDX52, TLK2, NOC4L, PTCHD4, HAPLN2, CA5A, COG6, IMP3, MARS1, CILP, PIM1, NUP93, CCDC59, DNTTIP2, CCDC174, MED26, CEBPZ, INTS8, FAR2, WDR82,
RPAP2, EDC4, HOMER2, GGTLC1, YTHDC1, TSHB, CERS2, CDK12, MAD2L1BP, MAP3K7, SHC3, CSMD3, ZNF501, NUDC, NOL12, RSPH10B2, PARP6, NPL, SMAD6, ZNF674, RMP64, POLR3D, UGT1A5, MRPL17, EHMT2,
CADM4, XRN2, POMP, SASS6, ZFP36L1, COQ4, DNM3, GMPPB, MYRF, LRRK2, DDX5, LETM1, FBXW11, COX7B, XRCC4, DGCR6, SKP2, RAE1, UBE2M, DAP3, SLMAP, ARF3, AP2S1, YIPF3, TFB2M,
XRN1, HYPK, MRPL34, SFSWAP, BMPR1A, UBE2S, MED7, VCY, FRG2B, SYF2, CTR9, IFNL2, ELF1, ADCK2, DCP2, SEC63, PTMA, KRTAP4-6, ZNF135, TMEM11, IQCB1, H3-4, NDUFAF4, HNRNPH1, MAGED4,
TMEM185B, IPPK, CLTC, FAM133B, TBCE, RNF123, ENTREP1, ATP5MGL, EFR3A, FNDC8, TCP11X2, CIAO2B, NLE1, EBAG9, TRAF2, CSDE1, PRAC1, SIGLEC11, F8A3, LDHA

Screen: Cell-essential genes in NCI-H1581
Genes with a Scaled Bayesian Factor (BF) greater than 0 were identified as fitness genes (hits) for this cell line in this CRISPR screen. The modified BAGEL analysis computed gene-level BFs by the sgRNAs by averaging them instead of summing them. A 5% FDR threshold was used.
Cells: NCI-H1581 (Non-Small Cell Lung Cancer Cell Line)
Setup: Timecourse, 14 Days
Phenotype: cell proliferation
